Organism: Homo sapiens
Source: CM4AI KOLF21J CRISPRi Gene Perturbation Atlas, Harmonizome

Up-regulated genes (419):
SMPD2, UQCRHL, ETV7, WDR47, SEPTIN1, H2BC8, LAYN, MOG, FMO5, B3GALNT1, LYG1, DYRK1B, FOSL2, ZNF557, PCDHB13, EYA4, TMPRSS11D, ITGA2B, METRNL, CDKL4, PTPN4, PAOX, CCDC144A, UNC5A, SKIDA1,
SLC37A2, CATSPERB, CNTD1, NOS2, REPS2, NPW, CD48, DDIT3, RAMP3, CRAT, SLC25A15, C1orf74, MYL11, AFAP1L1, GPLD1, MARCOL, GAL, GJC3, FBP1, APOBEC3B, TMEM200C, NICN1, SLC30A9, TNRC18, LRRC19,
SLC39A8, ZNF165, MCMDC2, MBLAC1, LSMEM1, ATP6V1H, CTSK, SMIM22, PTGER2, BORCS6, MLIP, ABLIM3, ZFPL1, FAM162B, TTC21A, SPDYE21, PLEKHN1, DUSP14, COL4A4, HRK, CXCL5, MFN2, VCX3B, RCN3, RHBDF1,
RSPH6A, ME3, CILP2, TNFSF4, DENND3, CRPPA, FLNC, E2F3, SEMA3C, FXYD2, MAP3K12, PROM2, H3C7, DCC, GPD1L, NUPR1, GOLGA6L9, MEGF10-DT, SNTG2, LGSN, LTB, PRRG2, DGKG, MTIF2, SPDYE2B,
PTPRN, SUGP1, TAF1C, TULP2, C7orf25, RNF139, HAPLN1, LOC728743, ADAP2, DPP8, CYP8B1, CAMK1G, PRSS22, LCN10, PARP9, EPHA8, ZFP1, LRATD1, COL8A1, HAPLN4, NCBP1, TSHR, SAMD14, TINCR, FTCD,
MROH5, PPP1R17, SAMD10, LRRC4, GALNT9, NUTM2B, ID3, NFASC, SCNN1G, ESYT3, LRRC36, TMED6, RIT2, ZFP69, WDR5B, MASP1, MYCBP, SIPA1, ZYG11A, CDC42EP5, INAFM1, TTPA, PIWIL3, ACSS1, CD68,
PICALM, PLEKHA4, MARCHF1, SERPIND1, KDM6A, FAM107A, PER2, FSIP2, ALPK2, ZSWIM3, TAS2R4, WFIKKN1, PADI2, DNASE1L1, TTC39A, GNAZ, RNF207, INO80B, TANGO2, CDK5RAP3, MSL3, SLC49A3, ATAD2B, RHOG, PMEL,
ERMARD, LIG4, CLBA1, CCDC22, CTXND1, HSPA4L, CHDH, TRIM69, LTC4S, GPX7, TCP11L2, CAMK2B, CAMKMT, ZNF776, IFIT5, TMEM232, NBAS, MYO15B, ZNF256, GEMIN4, PRKCD, AKR1D1, STYXL1, ACADL, CES2,
PRICKLE2, MRPL33, BRD3OS, MCAM, SPTB, JRKL, BIK, KCNIP2, ADGRB2, PTK2B, MPPED1, AFAP1L2, PLCL1, ZNF487, XPA, F7, USP2, FSTL3, NFIL3, CNTN2, G0S2, TMEM154, CNTN5, DHRS2, CSDC2,
MLPH, DMRT1, HECTD1, LMTK1, TMBIM1, HK3, TOR2A, VCL, FUT2, SMLR1, PRLHR, CFAP57, DNM1L, OPRD1, TFPT, CD101, TAGLN, COL7A1, NAV3, TERF2, SLC25A14, AADACL3, P3H1, FAAP24, MIPEP,
ATP10B, SLC22A4, LMO2, ANKRD35, BOC, MYO3B, TMEM236, ZCWPW2, PILRA, RGPD8, CLC, MAFA, ZBTB7B, HLA-DMB, VWDE, SIRT2, NKPD1, WDR1, PIRT, TNKS2, HIGD1C, ASCL2, TBK1, ANG, HSBP1L1,
GLIPR1L1, TIE1, DPYD, TMCC3, CTU1, PIM3, CES4A, STOML1, TCF7, SYNPO2L, SLCO2A1, JAK2, BSN, GSG1, MTMR6, KCNJ2, CLCN1, PLAC1, SPAG16, MAPK13, KCNN2, NOL4, NUDT1, RBMS2, ADCY7,
NBPF26, ANKRD1, PZP, GARIN1B, MGAM, VPS26B, VAMP5, H2BC12, SDCBP2, PPP1R36, ZNF304, PLPPR3, SP8, GTF2H5, MRPL10, CEP112, ABHD4, SCARF1, RNF112, NIPAL2, COL6A3, IMPDH2, SH3RF3, C8orf48, MAML2,
ZNF628, CTPS1, GREB1L, FADS6, GABRE, APOB, FAM241A, CXCL16, CRIP1, EBF4, SLC43A2, CAP2, CDKL5, NEFH, CHD1L, SYT13, TGFB1I1, C19orf84, ASCL5, IL32, ANKRD61, SLC43A3, PRSS16, CYP27B1, SNAPC2,
SDR42E1, AGER, MARCHF3, ATXN7L2, MBNL2, BARX1, ZNF136, PCP4, REP15, IDNK, ZNF750, LIMCH1, STRA6, PKD1L2, CALD1, COL6A6, FTCDNL1, PROSER2, FNDC4, PHF11, SMOX, MT1E, VMP1, ZNF888, AJUBA,
FRMD1, S1PR5, C12orf60, MX1, KRT7, HSPB8, ZGLP1, CTF1, KCNE5, MYOCD, NFATC1, SLC9B1, OR2B6, CNTNAP5, SLC52A3, KLHDC8B, CHRNA9, VILL, FSAF1, IL17D, DNAH6, ADAMTS1, TMEM198, DCAF4L1, MORN3,
ZFP57, GTPBP4, ADGRE5, CRX, KCNAB3, RASSF5, SELE, PDZK1, SLC22A1, MAP3K2, SLC6A4, BMPER, MGAT5B, KCNG1, GRIP2, VWA3A, ZNF547, PXDNL, RDH5

Silenced gene: DDX46
